Gene set: Prostaglandin-B2
Species: Homo sapiens
Database: Enrichr library LINCS L1000 Chem Pert Consensus Sigs
Set type: genes differentially expressed after treatment with a drug or compound
Resource: https://maayanlab.cloud/sigcom-lincs/#/Download

Up-regulated or higher (247):
AADAC, ACSL1, ADD3, ADGRL2, ADH1B, ADIPOQ, ADIRF, ADORA2B, AHNAK, AHNAK2, AKT3, ALCAM, ALDH1A3, AMMECR1, ANGPTL2, ANOS1, APOD, AQP3, ARHGAP29, ARHGAP6, ATP10B, BAHCC1, BAX, BNC2, BOP1,
BST2, BTG3, C7, CASP1, CAV1, CBFB, CCDC47, CCN2, CD163, CD1E, CD36, CD93, CDC25B, CDC7, CEACAM6, CENPU, CEP57, CHL1, CIAPIN1, CLNS1A, CLTB, CNDP2, CNN3, CNPY3, COL5A2,
COL6A1, COL6A2, COL6A3, CST1, CXADR, CXCL1, CXCL14, CXCL5, CXCL8, CYB5A, CYP26B1, CYP4B1, DDX21, DEFA5, DEFB1, DEGS1, DLC1, DOCK9, DPAGT1, DSG1, DUOX2, EFEMP1, ELK3, EMP2, EPB41L3,
EPHA4, EPHB2, ESR1, FABP4, FABP5, FCGBP, FGG, FLG, FUBP1, G0S2, GALC, GATAD2A, GGCT, GINS1, GNG11, GPA33, GPAA1, GPRC5A, GSPT2, GULP1, HELLS, HNRNPA0, HNRNPAB, HNRNPM, HP,
HPRT1, HSD11B1, ICAM2, ID1, ID3, IGFBP1, IGFBP4, IGFBP5, IKBKE, IKZF1, IL7R, KAT6A, KCTD12, KLF2, KRT1, KRT2, LAMP5, LAPTM4B, LEF1, LIN28A, LMNB1, LOXL2, LPL, LRIG1, LSM5,
LY96, MAGEA12, MAGEA3, MAGEA6, MATN2, ME2, MIS18A, MMD, MMP3, MRPS16, MSANTD2, MT1E, MXRA8, MYL4, NAT1, NBPF10, NDN, NETO2, NNMT, NOL3, NOLC1, NOTCH3, NR2F6, NUP85, NUP93,
NVL, OLFM4, OLFML2A, P2RX5, PALMD, PBX3, PCDH9, PCTP, PDGFRA, PDLIM4, PDZD2, PF4, PID1, PKIA, PLAC8, PLIN1, PLK1, PLPBP, PMEPA1, PODXL, POLE2, POLR3G, PPBP, PPOX, PRKAR2B,
PRKDC, PTBP2, PTGER2, PTGER4, PTX3, PXDN, RAPGEF2, RBP1, RCBTB2, REG1B, REG3A, RGCC, RGS4, RGS5, RHOBTB3, RIN2, RNF138, RPL39L, RRM2, RRP7A, RRS1, RTN4, S100A12, S100A8, S100A9,
SCGB2A2, SCRIB, SCUBE2, SEH1L, SERPINB2, SERPINB3, SERPINB4, SLC25A32, SLC25A37, SLC39A4, SMARCD2, SPON2, SRPX2, STUB1, SYNJ1, TCF4, TCN1, TFAP2C, TFF3, TGFBR3, THBD, THBS1, THSD7A, TIMM8B, TMEM100,
TMEM106B, TNC, TNFSF10, TRIB2, TRMT13, TYRP1, U2AF1, UBE2G2, UBQLN2, UCP2, URB1, UTP14A, VCAN, VPS28, WDR12, WDR7, XPNPEP1, ZBTB20, ZEB1, ZFP36L2, ZNF532, ZW10

Down-regulated or lower (242):
A2M, ABAT, ABHD4, ACTA2, ACTB, AKIRIN1, AKR1C3, ALDH1A1, AMDHD2, AMIGO2, ANKRD27, ASNS, ASRGL1, ATF4, ATP11B, ATP2B1, ATP6V1D, BAD, BAG3, BCL11A, BSG, CA2, CALR, CAPNS1, CASP8,
CCNB1IP1, CCNG2, CD164, CD52, CD58, CD99, CDC34, CDH1, CDK19, CDK2AP2, CDKN1A, CDR2, CDS1, CEACAM1, CEBPG, CHAC1, CKB, CKS2, CLDN10, CLDN3, CLDN4, CLIP3, CNIH1, CNN1, COBLL1,
COL2A1, COQ8A, CRABP1, CSRP1, CST3, CSTA, CUL1, CXCL13, CXCL9, CYFIP2, DAB2, DAPK1, DCN, DDIT3, DDIT4, DENND4C, DGLUCY, DIPK1A, DLK1, DNAJB1, DNAJB9, DRAM1, DRC9, DSE, DSP,
DUSP2, DYNLT1, EIF2AK3, EPCAM, FBLN1, FBN2, FTH1, FZD7, GABRP, GALNT12, GCA, GCLC, GLRX, GLS, GNPTAB, GOLGA8A, GPI, GRN, GSN, GSTP1, HACD3, HERPUD1, HLA-B, HLA-C, HLA-DOB,
HLA-E, HLA-F, HLA-G, HMG20B, HMGA1, HMGCS2, HMOX1, HSPA1A, HSPA2, HSPA6, HSPA8, HSPB7, HSPH1, HYOU1, ICAM1, IDH2, IFI6, IFIH1, IGFBP2, IL17RB, IL1R2, IL32, INSIG2, IRF9, ISG20,
ITGA6, ITGB4, ITGBL1, ITM2C, JUP, KCNMB1, KCNN4, KDM3A, KIT, KRT14, KRT17, KRT18, LAP3, LRP10, LSP1, LTF, MAN1A1, MCOLN1, MET, MFAP5, MLF1, MMP7, MN1, MOSPD1, MREG,
MSX1, MTCL1, MTHFD2, MYBPC1, MYO1D, MYO6, NDRG1, NDUFB11, NEDD9, NIT1, NT5DC2, OAZ1, OSBPL10, OSER1, OXTR, P2RY14, PCP4, PDIA4, PERP, PHGDH, PHTF2, PKP4, PLEKHB1, POLR2I, PPM1A,
PRR4, PRSS8, PSMB8, PTGDS, PTN, PTP4A1, RAB9A, RAI14, RBM3, REC8, RFX5, RNASET2, RRAGD, RRAS2, S100B, SEC24D, SEL1L3, SELENOP, SFN, SH3GL2, SLC12A7, SLC15A2, SLC16A1, SLC25A14, SLC38A1,
SLC3A2, SLC6A8, SLC7A1, SLC7A11, SLC7A5, SOCS1, SORBS2, SORL1, SOX9, SPATS2, SPINT2, STC2, STK10, STK32B, STK38L, STX3, SYT1, TANK, TAP1, TARP, TCEAL2, TEX10, TGFA, TMEM41B, TMEM97,
TMSB15A, TRAPPC3, TRIB3, TXNIP, UBB, UBE2S, UCHL1, VCAM1, VGLL4, WFDC1, WLS, XCL1, XYLT1, YPEL5, ZC3H12A, ZDHHC11, ZNF165
